MCF7 DAPHNETIN 1ΜM 24H
Homo sapiens, Enrichr library Sciplex Drug Perturbation Signatures 2025

Set type: genes differentially expressed after treatment with a drug or compound
Resource: https://jaspar.elixir.no/

Up-regulated or higher (498):
COG5, GNB2, RPS13, SLC3A2, NPM1, SH3BGRL3, DCDC2, RPS9, SLC39A6, UGDH, LRP10, EZH2, S100A11, BMPR2, SYNE2, FKBP4, RTN3, CNOT6, XBP1, DSTN, CERT1, MYH9, ARHGAP5, AKAP9, TPM4,
SPTBN1, AMBRA1, ATG5, STYXL1, RPS27, GIGYF2, RPS4X, COX8A, DEK, PRAG1, POTEF, IBTK, TBC1D5, DNAJC5, PTBP1, TRPC4AP, CHURC1, AGR2, HDLBP, CAPNS1, PTMA, SMURF2, SLC1A5, ADCY1, CLSTN1,
FRYL, ESD, TOP2A, SIK2, ATP6V1D, BRWD1, PNPT1, PRRC2B, GPC6, MIDEAS, ACSF3, BRCA1, RPL18, MRPL13, NONO, BSG, PABPC1, RPL19, SMARCD2, NAA50, COX7A2, CRYBG1, FOXP1, RPS8, LDLR,
AGO2, PHB2, RPSA, AP3B1, DDX10, MBOAT1, RPS17, MZT2B, COX6A1, FNDC3B, AHNAK, BRAF, CAPZB, TXNIP, PTPRA, HSF1, PPP1R13B, DNAJC9, NOP58, CTSD, HNRNPA1, TMED10, RPLP0, NKTR, RPL14,
LMBR1, THSD4, RPS29, NCOR2, ESR1, LITAF, SEPTIN9, H2AZ2, XPO1, CPNE3, UBR2, CTCF, LMAN1, SORT1, SIL1, RPS16, GFRA1, LMNB1, ZNF106, LDLRAD4, HNRNPC, RPS2, SYNGR2, CST3, TNFRSF12A,
SCD, YY1, SH3PXD2B, NRG3, DHTKD1, MAP3K11, SLC37A1, CADPS2, IL13RA1, FLNA, PKIB, UBE2Z, TMEM164, SCARB1, ATP5F1E, TNRC6B, PLCB4, HMGN1, GLG1, EEF1B2, GRID1, MARCKS, BAZ1B, MPZ, PRKCA,
RPL12, GNA14, SSH2, TTLL10, LY6E, NSD1, GREB1, PRKDC, ENSA, ZDHHC24, TRIM56, SMIM14, RBBP7, CLDN3, RPS18, MTHFD1, APLP2, CXXC5, ARID1B, ZNF516, ZRANB3, THEM6, R3HCC1L, RERE, WNK1,
UGGT2, CYB561, HM13, RNASE1, DNAJC22, LRIF1, SHTN1, TMEM192, CAMSAP2, ATP6AP1, BRIP1, SPPL2A, HSP90AB1, CCND1, PCBD2, DSPP, CNNM2, JMJD1C, CD164, ANP32B, MCM3AP, PPP1R7, HSPD1, RPL39, RPS5,
RPL29, PPP1R2, UBE4B, HNRNPAB, ZNHIT1, UBL4A, UBE2J2, GMPS, VPS72, RPLP1, USP1, RPS15A, VGLL4, MBTD1, IGFBP5, SPTSSB, BRI3BP, BLVRB, NPRL3, RAB22A, RBL1, CYP20A1, RPL37, KIF11, METTL8,
RPL11, ST8SIA4, ATP11B, POLK, DNASE1L1, NR2F2, EXOSC6, MKI67, CSDE1, CCT3, SLC7A2, CCNI, TFF3, CELSR1, RPL8, NCOA4, DGKZ, HSP90AA1, DYNLL1, CPT1A, ATP6V0D1, SUPT16H, SCFD2, DIAPH2, ANKRD28,
CLASRP, RPS21, SERPINA3, DGKH, CERS4, FMN1, RHBDD1, SQLE, KANSL1L, SLC43A2, AKAP8, SFTPA2, EEF2, CHD4, TOB1, GLI3, MTDH, YME1L1, FARP1, NCKAP1, ESRP1, MYBL2, ERBB3, ELOF1, RPS14,
LRPAP1, ACTR2, ARPC2, DARS2, RPL15, NPC1, PSMD1, ZMYND8, XRN2, NFATC2IP, RPS24, EMP2, SPTLC2, MAPKAPK2, SCARB2, SLC38A1, ASAP2, LAMP1, ENO1, ESCO1, TENT4B, METTL16, CALR, MGP, BRD3,
RRM1, STARD13, TACC3, ATP2B1, DHCR7, RPL36, SLC25A21, H3-3B, CBFB, ZNF148, CDK19, AREG, SIPA1L1, ITGB5, SNF8, RNF213, HDAC7, CLNS1A, HLA-E, HIF1A, PDCD6IP, REPS1, SMC4, CACUL1, TGFB1,
KARS1, RPL31, KRT19, HDGF, ATRX, CENPB, RPS20, DNPEP, TAMM41, TRIM24, MUC1, LSR, RREB1, RPL32, RPL13A, ACTN4, POGZ, PPM1G, BRD4, DTNB, AHSA1, CC2D1A, ZNF43, RPL28, CD151,
CALM1, EIF3I, ADNP, CLDN7, KDELR1, SPECC1, SERBP1, ROCK1, PSMA7, MLPH, KHDRBS1, PER2, ROCK2, FDPS, PPM1A, UNK, ERBB4, PROC, RHPN2, MDN1, MCM10, LPP, PRPF40A, TP53, TAB2,
KNL1, CDV3, RPL37A, ARSD, CNOT1, RPS19, NUDC, MBNL1, NHLRC2, RPS3, CDT1, RBMX, SCAMP2, TAX1BP1, RRP36, BMP7, POU2F1, PI4KB, HNRNPK, ARL6IP1, H2AZ1, GNAS, GPHN, TMBIM6, CDK5RAP2,
SSR2, CSE1L, RHBDD2, PRR11, RPS3A, S100A10, TLE5, TMEM238, LAPTM4A, QRICH1, PTPN3, RAP1B, TMSB4X, THBS1, NRCAM, NEDD9, RRM2, FOS, NSMAF, PTBP3, ACIN1, COA1, PLEKHA5, RPL30, RHOBTB3,
RACK1, PA2G4, TOMM20, TRIM37, MUC5B, ZMYM5, AP2S1, ZC3H4, PSMD14, SASH1, UIMC1, ANAPC5, EEF1A1, ARFGEF2, PPM1D, PIP5K1A, TEAD1, RPS28, SPOP, PRSS23, GAPDH, OSBPL9, MDM2, FANCI, VAV3,
WEE1, PLEC, NEBL, RAB31, OIP5, RBBP6, PSMD2, PRRC2C, IQGAP1, UBA2, RFWD3, MSI2, YWHAQ, PCED1B, MEPCE, EIF4EBP2, SH3RF1, HNRNPU, MACF1, PFN1, H1-10, BRCA2, MCM6, RPS15, NUCKS1,
CELSR2, LRRC58, ABR, ZBTB11, NUP107, PKM, SMC1A, ANKS1B, SZRD1, IGSF1, ANAPC11, ARTN, RPL23, SERF2, SH3GLB2, SKP1, RPL7A, SLC25A43, PSMD6, MPP2, PTTG1IP, SDC4, DYNLL2

Down-regulated or lower (497):
ARRB1 B2M ANKFY1 PPP2R5E KRT18 KIF23 CCDC91 MAST2 APPBP2 GPATCH8 FAM168B KCND3 MLLT3 PSMB1 CUEDC1 PLXNA4 ZC3H7A ITPRID2 SSH3 KIAA1958 AUTS2 CUL3 OLA1 BTRC MED13L
TRIP12 ANK3 RAPGEF1 CACNG4 GALNT1 NQO1 LMX1B PCDHB16 MYO16 ADGRV1 LNX1 SEMA3C ROBO1 SLC35D2 COBLL1 MAP4K5 DLGAP3 MRPL41 CA12 BAZ2A CDK17 DTNA IMMP2L IGF1R NBAS
RAD18 PARD3B EXOC4 SRP72 SEL1L NAP1L4 ABCC5 GTF2IRD1 GLCCI1 MLLT10 CCDC7 TRPM7 RASAL2 NAV1 EEIG1 CHD7 SIK3 ASXL1 RNF115 PNKD TTC9C IFI6 NPNT UBE2G1 TBC1D32
VPS13B PBX3 LRP1B ABCB8 AK7 ZNF3 WDR27 BCAS4 EFL1 RCOR1 MYOF TBC1D9 PBX1 RNF130 CELF1 PCNX2 NRIP1 NUFIP2 DLG1 DCAF5 ZNF638 CADM1 GPATCH2L PLEKHA6 TFF1
INTS2 PDS5B ZHX3 HELZ2 TMEM43 COX6C ASXL2 UVRAG NFX1 RBMS1 RLF RPS6KB1 UBC TJP3 MYO1B KAT6B DIP2B PPP1R12B PSMD4 CTNND2 ZNFX1 MAST4 TRIM14 VAPA SPIDR
RNF216 MCU DPP8 SH2B2 SENP7 LEO1 PNISR PDE7A DNASE1 SPRED2 OXR1 NPTN USO1 LMTK2 GNGT1 HERC4 DENND1A SMYD4 HDAC8 RUNX1 MARK3 USP9X TMEM267 CPA6 SIDT1
MALRD1 UBE2G2 SNRNP70 PRCC PAWR DCPH1 CDK6 LRBA PARN DDAH1 EIF2AK2 RGS6 PDS5A POLR2I HIPK1 STAU2 YLPM1 MAP2K1 PCSK6 KANSL3 WASHC5 GALNTL6 MB21D2 IVD NAALADL2
FBXL20 CEP290 HS6ST3 TTC28 FEZ2 SUMF1 SAMD12 CBX1 CLCN3 CARNMT1 NTN1 PLCB1 TJP1 MON2 DBNDD1 PRKCZ NPAS3 TULP3 MYO9A MACO1 COPE ARHGAP21 SULF2 SLC25A29 UBL3
WDHD1 ATL2 ANKRD11 FUT8 SLC44A1 MKLN1 SLC9A7 USP34 NEK7 SPG21 ATP5MK TMTC3 TM7SF3 GART MAP3K9 BCL9L PRKAR2A CLASP1 FOXJ3 ANKS1A ABL2 TMEM131L ATRNL1 FGD4 SRRT
KRT8 COQ10B GLRX3 KANK2 RPRD2 UBTF AHCYL2 TMCC1 RALGAPA2 GCFC2 USP7 FLOT1 SAMD4A KYAT3 GULP1 LGALS3 NIN MYEF2 TMEM38A GNAQ RBM47 PLEKHA7 TUBD1 SRGAP1 CCDC186
ZNF260 TMCO4 CHD6 LYPD6B WWOX SGMS1 FGF13 ZBTB7B IFI27 PMEPA1 BCAS2 DAAM1 NSD3 MTSS1 DNM2 FMR1 DCLK1 BMPR1A DENR ADAMTS19 GRB2 PCBP3 MRPS21 ASAP1 MICALL2
TOM1L2 NCOA2 TMEM178B PDCD11 SLC5A6 ARNT2 TCF7L2 ETV6 HPS3 APP UBR5 GNA12 LCOR PKP4 ELF2 MARCHF7 ACAP2 RBM25 TNRC18 MFSD6 ABL1 PPP1R12A ATXN2 RUFY2 CCDC47
ISG15 RORA RRP7A FAM120B ERGIC2 NRBP1 WDR33 PPM1H ODR4 PDCD4 SYTL2 TANC2 LGALS12 PAN3 MYH14 MSH2 ETFA ZNF708 TLK2 KAZN EIF4G2 CMTM4 MBTPS1 VAV2 MAP4
KDM6A PDZRN3 HDAC2 TGFB2 PACS1 PPA2 CARM1 CDYL SLC7A5 STOX2 RNF38 EVPL SMAD3 FBXO28 STRN3 MAP4K3 PAFAH1B1 ZZZ3 TMTC2 ZNF142 OGDH TRIO CDH18 JARID2 SKIL
KMT2C LRCH3 CDK13 RAD51B PTPRG SLC24A3 KLHL22 SENP6 UTP20 CCDC138 NCOA7 NCAM2 KAT6A GOLGB1 ATAD3A ELF3 FIGN RANBP10 MAML3 HIVEP1 NFKB1 CCM2 RAPGEF2 BLZF1 CDC5L
EVL EYA2 MICU2 SEPTIN7 PRKCI HIVEP3 EMCN TMEM245 ZFHX3 FBXW11 LIN52 ITCH VEZT SETD5 HNRNPLL SUPT3H PGGT1B TRAPPC10 G2E3 CUX1 ZNF107 LARS1 EXOC6 ASH1L GMDS
NINL BID ATP5F1B STK38 ABHD18 CCDC57 PLXDC2 SCAI CWC22 CIAO1 USP32 NCOA3 METTL15 TRAM1 ZCCHC10 YY1AP1 FRMD5 LETMD1 PTEN SRMS CCSER1 PHIP RAB2A CSPP1 SECISBP2L
SOS1 PIEZO1 ZNF680 CALCR NACC2 GOLPH3L USP14 RABEP1 ARHGDIA TUBA1C NOP56 ARMH3 MAPT MAP3K2 PFDN4 TENM3 RALGAPB GATA3 GSE1 BCAS3 APOD CCNB1 CYRIB NOL4L TBCK
KDM2A CHFR ZNF587 BICRAL DIP2C CSNK1A1 N4BP2L2 SLC20A2 EXD2 ABAT MAP7 AKAP1 POLR2A DYNC2I2 BLTP1 SND1 TXNL1 HECTD1 ZBTB35 UBXN7 ARID4B MCCC2 SRPK2 COP1 CAPZA1
PI4KA SCMH1 AP2B1 RNF114 DNAJB6 SPNS1 APBB2 TOR1AIP2 CALU MEF2A ZHX2 PHACTR4 LGALS3BP SACK1B UBE2H DNAJC1 PAPSS2 ZMYM2 TMEM64 JUP MAPK6 MPRIP
